Carmustine-4 mg/kg in Corn Oil-Rat-Bone marrow-3d
Rattus norvegicus, Enrichr library DrugMatrix

Set type: genes differentially expressed in rat or human cells and tissues after a compound
Resource: https://ntp.niehs.nih.gov/drugmatrix/

Up-regulated or higher (302):
Capg Cdkn1b Ifit3 Bach1 Ncoa3 Pcyt1a Orm1 Hrk Cd320 LOC120101643 Adora1 Ca2 Tnf Farsb Il2rb Npy4r Pglyrp1 Fzd5 Sap18 Mmgt2 Rpl35a Akap4 Hypk Laptm5 Grm7
Amfr Aanat Btf3 Exoc3l4 Pip5k1c Hemgn Papss1 Gabarap Gsta2 Tnni2 Adra2b Sirt2 Serpina3m Asic3 Baat Chst10 Rhoc Isg20l1 Atp5mf Ppp4r3a Pcsk7 Pcmtd2 Eef1g Slc4a1 Lrba
Gldc Tcp11l2 Neu2 Glod5 Ptprn2 Bpgm Nipsnap1 Plbd1 Eif4g2 Ybx1 Tle5 Slk Hmga2 Cotl1 Ca3 Ccl6 Gatad2b Clybl Crmp1 Iqgap3 Sms Bcas2 Sert1 Cyp1b1 Rnf114
Oas1k Psenen Hmbs Arl4a Maml3 Aven Uqcrh Cndp1 Abtb2 Rnf10 Stx1b Eef1e1 Fam111a Prph Ckm Psmd13 Rps5 Kmt2b Atp7b Prdx1 Nop10 Ccr5 Rgr Pycard Rbm3
P2rx2 Tat Zranb3 Jun Musk Apoa1 Amacr Rps7-ps20 Swi5 Prdx2 Pianp Ly6g6c Samd9 Prpsap2 Otud3 Ucp2 Scn4a Vcam1 Tp53 Lyz2 C1qc Lamp1 Prf1 Sqor Myo9a
Usp2 Banf1 Cdr2 Ywhag Arid2 Emb Mpp1 Abhd14b Faap24 Tacr1 Ccng1 Nptxr Pabir1 Prelid1 Rdh5 Foxm1 Mcpt1 Tmem176a Vps51 Efnb3 RT1-DMb Ppp1ca Capn15 Ibsp Ptafr
Tmcc2 Pitpnm1 Stmp1 Gfra3 Fam117a Lgals3bp Creg1 Smox Smco4 Emc6 Pkd2 Plat Lrg1 Clta Srrm2 Ptpn18 Sars1 Kti12 Pecr Ctsh Cmpk2 Coxfa4l3 P2rx7 Tuba1b Gda
C1qa Adora3 Lgals3 S100a10 Slc14a1 Casq1 Adam10 Rps17 Mpst Tpsb2 Ube2l6 Rab43 Prr13 Fam89b Cxhxorf38 Mov10 Zfp787 Tmem41a Foxa3 Echdc2 Mmp2 Ccni Inhbe Cyp1a1 Serpini2
Tacc3 Tcf19 Ddx27 Or1e35b Lcp1 Trak2 Chrna1 Limd2 Hmox1 Mrps5 Slpi Dusp2 Rai14 Tnfsf12 S100a9 Ewsr1 Ptpa Ikzf5 Psmb4 Setd1a Padi3 Pld2 Pts Hpn Lage3
Dhrs1 Mgat3 Adra1d Ybx3 Dohh Usp7 Dbndd2 Ran Pcna Slc6a8 Inpp5f Alox15 Lamtor2 Acta1 Hrg Isca2 Cnn2 Alpk3 Pgap6 Gorasp1 Isca1 Araf Dapk1 Lgals1 Ppm1f
Hal Tmem86a Vipr1 Gch1 Phospho1 Thpol1 Nrbp1 Irf7 Carhsp1 Rpl6 Vom2r40 Rpl29 S100b Arhgap8 Dusp14 Mob2 Capn9 Gdf15 Fech Cish Popdc2 Grn Mag Suox Slc6a18
C1qb Vamp2 Adra1b Atp1a3 Khk Llph-ps1 Kcna2 Nlgn2 Tk1 Psmd4 Mgst1 Rapsn Slc7a7 Grik5 Cabp7 Gss Smad5 Tspan8 Arpc1a Pklr Map2k5 Deaf1 Or7a38e Dpf1 Ghdc
Gypc Mmp14

Down-regulated or lower (298):
Nudt21, Rpl10a, Dek, Vdac2, Cnot8, Nop53, Baz1b, Atp5mc2, Myh9, Lig1, Cox5a, Rhog, Arap1, Hnrnpm, Zfp36l2, Emc10, Cnot10, Eif2s1, Npm1, Rps6, Rnasel, Psmb7, Ints14, Nxt1, Grk2,
Pgam1, Tmpo, Anxa1, Cox7a2l, Ccdc47, Igfbp5, Tbce, Ddx54, Phb2, Rps19, Cdip1, Rbm39, Cdk1, Cept1, Spcs3, Cd74, Lig4, Zdhhc16, Trim5, Dnajc9, Cxxc5, Cdv3l1, Golga7, Cdc42, Tmem131l,
Sf3b2, Cops4, Rps11, Lsp1, Pgls, S100a4, Gars1, LOC366772, Sf3b3, Tubb5, Rnpep, Pdlim1, Ttyh3, Rraga, Flna, Mrfap1, Ola1, Dstn, Bzw1, Plac8, Snx3, Itpa, Dus1l, Hip1r, Fgl2,
Rps10, Gmfg, Prps1, Glcci1, Hnrnpk, Cnot9, Ppp1cc, Stk38, Ctnnbl1, Cnpy3, Fem1b, Psmb3, Lsm14a, Rbm8a, Smarcc1, Sod1, Il2rg, Copa, Rasa3, Wipf1, Cd37, Srgn, Ndufb10, Col1a1, Sit1,
Ptpn6, RGD1561181, Maf1, B3GNT1, RBMXRT, Rack1, Cenpt, Arhgef18, Gnb1, Cul3, Rps15, Serbp1, Atp5f1a, Nedd8, Calm3, Stt3b, Traf3ip3, Furin, Alas2, Lmo4, Selenow, Hnrnpa1, Rbm10, Uso1, Tpm4,
Ostf1, Fnbp4, Cnp, Rere, Tbca, Gripap1, Srsf5, Cox18, Minpp1, Dock8, Tmed9, Cxcl12, Ldhal1, Tubb4b, Dennd4b, Hprt1, Use1, Arhgdib, Ap1s2, Gle1, Akr1a1, Txnip, Rbbp7, Cfl1, Sec11a,
Mrpl28, Kel, Mmp9, Stk10, Prkd2, Pitpnb, Zfp36l1, Atp5mc3, Tspan3, Macroh2a1, Rsl1d1, Calm2, Tram1, Snrpel1, Dynll1, Bst1, Xpo7, Stmn1, Fth1, Mki67, Selenof, Urod, Npy, Arl5c, Ahcy,
Cr1l, Smim14, Ywhah, Hp1bp3, Pkib, Rab24, LOC685548, Wdr1, Kifc1, Atp6ap2, Dnpep, Abi1, Tyrobp, Csrp1, Ppp1cb, Prg2, Pgk1, Mtarc2, Serf2, Acp5, Cdkn2c, Pik3cd, Txn1, Sptbn1, Snx5,
Rpl12, Wbp2, Tmed7, Rpl10, Eef2, Rpl39, Rpl23, Skap2, Ndufa5, Csde1, Actl6a, Vim, Tln1, Jchain, Akt1, Resf1, Blk, Ldha, Cd53, Mknk1, Nnt, Psma5, Bloc1s2, Pi4ka, Ptp4a3,
Hmgb2, Serp1, Arhgap11a, Cggbp1, Ap2m1, Dpp4, Top1, Sdcbp, Strip1, Pacc1, Eif5b-ps1, Rps20, Sirt7, Dnmt1, H2ax, Unc93b1, Ptpn11, Clk4, Hck, Hipk1, Hspa8, Gusb, Fhl1, Lcn2, Wtap,
Tcp1, Tprg1l, Arhgap45, Anp32e, Rps8, Tmem50a, Chd3, Fcna, Trim28, Stat2, Sub1, Ctsz, Rb1, Ctbp1, Uhrf2, Pnp, Polr2g, Fbxo11, Timm13, Ankrd13c, Adprs, Fmnl3, Cbfb, Tardbp, Tagln2,
Il16, Sparc, Msl2, Hmgn3, Tmem14c, Hmgn1, Tfrc, Cmtm7, Fcmr, Stradb, Rassf5, Rps3a, Pan3, Rpsa, Eif5, Uba2, Ilk, Hspe1, Ankrd10, Selenop, Nudt16l1, Syk, Pcbp1
